# Cadmium dichloride 24947 rat GSE31503 sample 3282

Organism: Rattus norvegicus
Source: Enrichr library Drug Perturbations from GEO
Set type: genes differentially expressed after treatment with a drug or compound
Resource: http://www.ncbi.nlm.nih.gov/geo/

Up-regulated or higher (396):
LOC690768, Cpe, Cyp3a18, Ahnak, Psca, Pla2g1b, Kctd15, Sgca, Clu, Dnajc3, Arhgap22, S100a6, Hykk, Exoc7, Dnajb9, Asgr1, Atf3, Scarb2, Trim24, Ly6i, Zfp534l1, Zfp26, Slc39a8, Epha2, LOC102549726,
Psd3, Ccdc93, Capg, Micall2, Sacs, Gmfg, Ddit3, Taf1b, Rnf122, Loxl2, Cryab, Ifrd1, Cenpk, Cib2, Rhou, Dnajc18, Dstyk, Ptrh1, Ethe1, Cab39l, LOC500013, Armcx5, Litaf, Ampd3, Tdrp,
Chmp1b2, Naaa, Mrnip, Chrac1, Abcb1b, Cry1, Gadd45g, Mt2, Epb41l5, Pik3c3, Tmsb10, Gsta5, Zfand2b, Gnptg, Ctse, LOC100910374, Plat, Otud4, Csrp1, Alas1, Etfbkmt, Abca5, Tinagl1, Gsdmd, Abcc2,
Zbtb44, Ankrd49, Ccdc74a, Cd14, Onecut2, Tex10, Klf6, Cwc27, Emp3, Gpr107, Gpalpp1, Nufip1, Chsy1, Ca6, Fads3, Tgfbi, Lgals4, Slc17a1, Dusp1, Zfp322a, S100a11, Tsc22d1, Bambi, S100a10, Sema3c,
Wipi2, Tmem106a, Mex3b, Zfp637, Nampt, Apoa1, Slc41a2, Rasal2, Id1, Rnd1, Prmt9, Pias3, Nabp1, Odf2l, Gadd45a, Hspb8, Socs2, LOC494529, Prss36, Slc66a1, Procr, Ap3s1, Gpr108, LOC102556004, Mmp15,
Slc23a4, Whr1, Tbc1d10c, LOC100362543, Taf4b, Tsen2, Cyp4b1, Rab2b, Mus81, Gtf2e1, Plekhg2, Fcgr2al1, Rnase4, Ccpg1, Angptl8, Dcbld2, Csrnp1, Ada, Slc17a3, Bach1, Ces2c, Eipr1, Snapin, Dram1, Tsc22d2,
Lcn2, Trim34, Cyp3a9, Smim13, Osgin2, Gadd45b, Pusl1, Tnfrsf21, Grhl1, Gpnmb, Abhd13, Gng12, Cep97, Tmed5, Gpn2, Zfand2a, Dnaja4, Ccnj, Mthfd2l, Serpine1, Gpr15lg, Lgals3, Det1, Ang, Uck2,
Akirin2, Bri3bp, Mad2l2, Piga, Elmod2, Zscan12, Gpx1, Tcea2, Simc1, Zfp27, Cd36, Hspa1b, Mnat1, Stbd1, Cdyl2, Alkbh3, Erbb2, Cxcl1, Pprc1, Gli4, Pbxip1, Hspa1a, Gmppb, Mettl22, Fam72a,
Myc, Rint1, LOC679612, Ppp1r3c, Tbcb, Tp53rkb, Tmem234, Hmox1, Fkbp11, Myadm, Zfp868, Nucb2, Trappc4, Tep1, Jmjd6, S100g, Tnfrsf12a, Vwa1, Ypel5, Rhoh, Arhgef2, Jun, Hexb, Emp1, Zfp354a,
Ube2o, Sema3b, Afg2a, Dynlt3, Ocrl, Gtpbp2, Gbp2, Anxa2, Gpn3, Trim16, Glipr1, Klf10, Klf5, Cited1, Sdad1, Aldh3a1, Ninj1, Arfrp1, Nr3c1, Mtrf1, Nol8, Coq3, P2ry2, Slc7a11, Foxq1,
Ribc1, Znhit6, Tmem141, Gdf15, Mdm2, Lmnb2, Ahcyl1, Ccnyl1, Tmcc3, Shc4, Med8, Akr1b15, Them4, Fmo5, Zfp330, Matcap1, Igdcc3, Gstt2, Trdmt1, S100pbp, Cyb561d1, Mllt11, Nat8b, Gde1, Pvr,
Hacd1, LOC680097, Ccn1, Zfta, Tinf2, Anxa8, Mx1, Alg3, Sat1, Cgref1, Spa17, Zswim6, Aida, Slc30a1, Tacc2, Dlx1, Zbtb41, Fgfbp3, Dedd2, Maff, Plekho1, Ccn2, Ndufaf1, Sult6b2, Casp4,
Ggct, Pdrg1, Ifi27l2a, Zc3h6, Aptx, Zfp707, Dnajb1, Pcgf5, Ppp1r15a, Taf11l1, Slc30a2, Zyx, Fubp1, Dusp18, Ndrg1, Rbm33, Ap1s2, Gch1, Cep95, Naa50, Rrp7a, Arsl, Ier5l, Mt1a, Aldh3b1,
Trib3, Ndufaf3, Tmem140, Hps6, Ccdc68, Gda, LOC100363969, Gsta3, Tnxb, P4ha1, Map3k10, Poc5, Egr1, Oxld1, C8h11orf71, Ugt2b7, Cnn3, Arl2, Pou2f1, Riok3, Ndufaf8, Abhd5, Neu1, St7l, Sncg,
Samd4a, Ier3, Idnk, Lyst, Thnsl1, Abcc4, Abhd2, Agps, Ucp2, Mrpl24, Mrps6, Higd1a, Naglu, Zfp775, Zfp819, Fkbp5, Atg16l2, Sult1c2a, Zfp622, Plcl1, Slc22a4, Cutc, Jag1, C2, Rad52,
Cst6, Zfp777, Tgfbr1, Eva1c, Rdh14, Clic1, Entpd5, Clcf1, Zbtb35, Fzd8, Bfar, Nhej1, Bcs1l, Mapk6, Hddc3, Rnf138, Selenow, LOC680687, Cryl1, Atp23, Tubb2a

Down-regulated or lower (204):
Slc27a2, Scd, LOC100365106, Aldh2, Cps1, Cyb5r2, Xpnpep2, Nusap1, Lama2, Hexim1, Slc26a1, Mylk, Hmgcs2, Adhfe1, Cyp2c23, Acadsb, Selenop, Top2a, Afp, Sppl2a, C8b, Pclaf, Wbp2, Tyms, Mia3,
Adam4l1, Abca4, Pcsk9, Ect2, Dnmt1, Cyp2c6, Mug1, Ndc80, Itih2, Slco1b2, Atp6v0a1, Urah, Hmgn5b, Abcg8, Nipsnap2, Chac1, Rapgef4, Itih3, Lef1, Igfbp4, Col18a1, Pkdcc, Ngef, Angptl3, LOC100125365,
Gstt3, C5, Hao1, Serpind1, Pbld1, Slc22a28, Mbl2, Creb3l3, Hsd17b13, Narf, Acsl1, UGT2B17, Cdkn3, Mpc1, Fetub, C9, Dhrs7, Fbp1, Rida, Mboat1, Cfi, Aldob, Vkorc1, Racgap1, Vtn,
Abcg5, Ankrd44, Anxa6, Cdkn1b, Pank1, Ercc6l, Hnrnpul1, Inmt, Ccl4, Mansc1, Tas2r119, A1I3, Cela1, Prpf19, Ddc, Bub1, Hjurp, Ahcy, Pttg1, Hspa4, Slc39a4, Fabp1, Creb3l1, Cxcl11, Srebf1,
Dpp7, Sult1b1, Slco1a1, Sack1d, Slc22a30, Ugt2b34, Plg, Iqgap3, Phyh, Bin2, Spink4, Patj, Oat, Pzp2, Dgat2, Slc4a2, Serpina1, Uox, Irs2, Hgfac, Pigr, Asl, Mki67, Cyp4a1, Hrg,
Gjb1, Nedd9, C8a, Shmt1, Actb, Ackr4, Spp2, Hsdl2, Lrp5, Amacr, Gja4, Xkr5, Kif18b, Ugt2b1, Sp2, Slc30a3, Itih4, Stat1, Baat, Cfhr2l1, Ttr, Kif20b, Grb14, Pik3c2g, Prdx4,
Syndig1, Itih1, Vil1, Kif11, Knstrn, Tcf19, Neu2, Sult1a1, Scly, Maged1, Mttp, Cbs, LOC100912222, Grn, Arg1, Cyp2a1, Ube2c, Sts, Pah, Itpr1, Fam13b, Dhcr24, Cyb5a, Hmgcs1, Cdca3,
Irf2bp1, Atf5, Rprd1b, Ifitm3, Gpld1, G6pc1, Hmgb2, Fasn, Mapkapk2, Proc, Palm, F5, Ctnnd1, Aldh4a1, Pgcka1, Dcxr, Hdc, Lgals2, Dbi, Gnaq, Tob2, Tnfaip8, Zfp341, Pcdhga1, Col3a1,
LOC102554630, Arhgef26, Cln6, Axin2

Study: GSE31503
